Organism: Homo sapiens
Source: Harmonizome dataset LINCS L1000 CMAP CRISPR Knockout Consensus Signatures
Set type: gene perturbation
Association: gene-gene associations by differential expression of gene A following perturbation of gene B
Measurement: gene expression by L1000 assay

Increased expression (249):
EEF1A2 FIS1 BEX1 SFRP1 PRDX2 DNAJA3 TLR4 ANXA3 ALB SERPINB9 ARID4A ELANE MSX1 FGFR1 MS4A3 SOX11 CST3 CXCL12 BCHE HOXC6 PXDN PKIA S100A12 MNDA PBX1
TMSB15A NES PTGER3 ALDH1A2 NPTX2 TFAP2C GOLM1 APOA2 H1-0 HELLS DEFB1 GREB1 SHCBP1 S100A7 OLFM1 CRCT1 APOA1 HAL BST2 INSR LY6D RRM2 PRKAR2B SERPINB4 C14orf132
NMU FBXO11 MYOT E2F8 PAFAH1B1 MYBPC1 LOXL1 MYH2 RPS4Y1 ESR1 APOB MYL2 TFDP1 SLIT2 ETFB ACAD8 OAZ1 MYOM2 ACADVL MYOZ2 KLHL41 C7 CA3 ST3GAL6 MPO
HYOU1 MYBL2 REEP1 COL4A3 NDN FBXO21 NHERF1 MYBPC2 FABP6 ISL1 TNNC1 RNASE2 KIF20A CDC42 HAND1 FGF9 NSG1 CSF3R HAND2-AS1 F13A1 CPOX TMEFF1 TTN EREG NLGN4X
P4HB CLEC11A TPM3 CD40 GFRA1 PI3 LTA4H APOC3 TRDN PDZK1 COQ8A LGALS13 TMX4 OPHN1 PTCH1 SAXO6 SRSF6 SELENOP APOBEC3A G0S2 SCGB1D2 ZBTB18 TST SRSF1 RASA4
SOX17 TFF1 CSRP3 GULP1 USP13 ALOX12 TMPRSS11E KIF23 FCN1 MYH1 NDUFB4 CADPS2 DMAC2L CFD RUFY3 EGR3 ACTA1 ICMT CTSG SMPX BCL11B CITED2 GSPT2 CAV1 IMPA2
NID1 SRP9 EIF5A SLC35E2B HOXB7 RHCG HBB DDR2 CYP2E1 ALDOC TIA1 TBC1D9 PCBP2 TLE4 GABRE AURKB RUFY2 ACTB DLGAP5 LYZ POLR2L NPY1R LRRFIP1 NRN1 CASQ1
CDKN1C LAPTM4A GCA FBXO5 COQ2 SLURP1 GSTT1 RNF130 FHL1 MTMR11 KLF2 CEP55 AMPH NAP1L3 TNNC2 SOX3 ANXA5 DZIP1 ACTN2 ID2 CALCB LIN28A CXCR2 EIF4G1 EIF1AY
SPC25 CD99 MYH7 PCMTD2 SYNPO2L CKMT2 GAS7 SLC16A1 PITX2 MYH6 SPINK5 DHFR STC2 NUSAP1 ARHGAP32 PGD RAD23B INHBE IGFBP5 NUCKS1 TMEM230 MICU2 PITX1 TMBIM6 HNRNPA3
CKAP4 HMGB1 RUNX1T1 GRB14 GPC3 MYO5C CHAC1 RAB25 HPD ERBB3 GPR20 TRMT5 COL6A1 MPPED2 TMEM45A GBA1LP SNX7 CYP2C18 MAFB L1CAM KRCC1 CDH12 CYP11B1 TNNI1

Decreased expression (249):
MAP7, AQP3, HTRA1, SIK1, BASP1, HS2ST1, MSMB, SERPINI1, TRIM29, AKR1C2, CCN2, PXDC1, INHBA, AKR1C1, H1-2, GADD45A, SAT1, GPRC5A, ADIRF, SNAI2, PLK1, S100A2, SLC39A8, CHST2, MX1,
ANGPT1, SPATS2L, CXCL13, TM4SF1, RGS1, TPSAB1, UBE2L6, CNTN1, GPNMB, KRT5, KRT14, RELB, ERMP1, KRT17, SWAP70, IFI6, NOTCH1, LCN2, GRB7, GPX2, TSPAN1, RGCC, PMP22, KLHL24, SSBP2,
FN1, FAM107A, ITGB4, PARP12, DOCK4, PPP3CA, LXN, PTPN7, HDAC9, AGR2, AHR, SCRG1, FSCN1, SATB2, SERPINF1, IER5, SFN, EHF, PERP, DNAJB2, PIK3CA, CTSD, H2BC5, GREM1, ATF3,
WDR7, RAI14, MAFF, MYO1B, ST6GAL1, HEY1, COL7A1, SLC1A3, SGK1, KLF9, HERC6, LTBP2, HMGCS2, GSDMB, NT5E, FABP5, LAMC2, EDN1, CFB, CDC42EP3, NUPR1, WFDC1, S100P, GJA1, LGALS1,
RCAN1, TAP1, PTPRD, MMP19, AKT3, NID2, ELF5, C1QB, ENC1, CRELD2, CPA3, THBS1, FST, HPGDS, DAB2, CLEC3B, KLF5, MID1, RFTN1, RNF19B, PTK2, PLAU, CHD1L, TGIF1, LPXN,
PDE4D, ARL4C, SMAD7, A2M, CAPG, ACAN, ZIC1, BCL3, AKR1B1, DUSP10, TACSTD2, CA12, BTG3, ACP5, PTGS2, BAMBI, CAST, ADARB1, KRT7, PLPP3, IDO1, MMP9, KANK1, SP100, PTK2B,
TSPAN12, LIMK2, MFHAS1, TAPBP, ADM, LPAR1, HSPA2, GAS6, SEL1L3, EPAS1, EVI2A, DUSP2, ANXA1, HERPUD1, IRAG2, LCP1, NEBL, DIPK1A, OAS3, H2AC8, MAOA, TPD52, GOLIM4, FGF1, PTP4A1,
COL16A1, DDX60, CTSK, SLC14A1, CD7, GRAMD2B, CALB1, ZNF395, H2BC12, MZB1, WBP2, SRGN, C3, CD37, OLFML2A, SOX9, SGCE, APOD, TFCP2L1, NEU1, MAST4, FTH1, JUNB, ZMAT3, GPR137B,
TPST2, PLPP1, TRAPPC6A, SLC20A1, COMT, TBC1D12, FCGBP, IFI44L, TGM2, IL2RG, MNAT1, CDK17, WASL, ACAT2, RAP1GDS1, AOC1, CD9, GPER1, LRRC32, TBC1D8, DYNLL1, ARPC4, DOCK9, CCRL2, ACSL3,
RASA1, CD84, ACOT9, TNFAIP1, PCDH9, PIGR, CXCL3, ABCG1, ZG16, TCIM, ITM2C, SLAMF7, SOWAHC, NDRG1, MAD1L1, COG7, SPATA20, ERCC1, ICAM1, H2AC6, MYO1E, FRZB, IRF6, CXADR

Gene set: C9
complement component 9. This gene encodes the final component of the complement system. It participates in the formation of the Membrane Attack Complex (MAC). The MAC assembles on bacterial membranes to form a pore, permitting disruption of bacterial membrane organization. Mutations in this gene cause component C9 deficiency. [provided by RefSeq, Feb 2009] (NCBI Entrez Gene Database, 735)
Link: https://ncbi.nlm.nih.gov/gene/735
